CPC006 RMUGS 6H-mln4924-11.1
Homo sapiens, Enrichr library LINCS L1000 Chem Pert

Set type: genes differentially expressed after treatment with a drug or compound
Resource: https://clue.io/

Up-regulated or higher (63):
- KRT31 (keratin 31)
- HNRNPF (heterogeneous nuclear ribonucleoprotein F)
- CCL5 (C-C motif chemokine ligand 5)
- HEBP1 (heme binding protein 1)
- PHGDH (phosphoglycerate dehydrogenase)
- CAPRIN1 (cell cycle associated protein 1)
- ARHGAP19 (Rho GTPase activating protein 19)
- DEXI (Dexi homolog)
- ASGR1 (asialoglycoprotein receptor 1)
- ANKRD12 (ankyrin repeat domain 12)
- HEMK1 (HemK methyltransferase 1, mitochondrial release factors N(5)-glutamine)
- GNG5 (G protein subunit gamma 5)
- PMVK (phosphomevalonate kinase)
- CLN3 (CLN3 lysosomal/endosomal transmembrane protein, battenin)
- CASKIN2 (CASK interacting protein 2)
- APOA1 (apolipoprotein A1)
- AP3D1 (adaptor related protein complex 3 subunit delta 1)
- GOSR1 (golgi SNAP receptor complex member 1)
- NR0B2 (nuclear receptor subfamily 0 group B member 2)
- BIRC2 (baculoviral IAP repeat containing 2)
- GADD45B (growth arrest and DNA damage inducible beta)
- SYNGR3 (synaptogyrin 3)
- NKAPD1 (NKAP domain containing 1)
- CCND3 (cyclin D3)
- HAUS7 (HAUS augmin like complex subunit 7)
- CACTIN (cactin, spliceosome C complex subunit)
- COLGALT2 (collagen beta(1-O)galactosyltransferase 2)
- GGA1 (golgi associated, gamma adaptin ear containing, ARF binding protein 1)
- GNL3L (G protein nucleolar 3 like)
- NR0B1 (nuclear receptor subfamily 0 group B member 1)
- GRN (granulin precursor)
- ADCY2 (adenylate cyclase 2)
- ARHGAP22 (Rho GTPase activating protein 22)
- CRTC3 (CREB regulated transcription coactivator 3)
- LINC00115 (long independently transcribed non-coding RNA 115)
- ITPK1 (inositol-tetrakisphosphate 1-kinase)
- CRY2 (cryptochrome circadian regulator 2)
- ADH5 (alcohol dehydrogenase 5 (class III), chi polypeptide)
- EP300 (EP300 lysine acetyltransferase)
- ATP2A3 (ATPase sarcoplasmic/endoplasmic reticulum Ca2+ transporting 3)
- CTRB2 (chymotrypsinogen B2)
- ERLIN1 (ER lipid raft associated 1)
- AHNAK (AHNAK nucleoprotein)
- DUT (deoxyuridine triphosphatase)
- HNRNPH2 (heterogeneous nuclear ribonucleoprotein H2)
- ARHGAP25 (Rho GTPase activating protein 25)
- BBS4 (Bardet-Biedl syndrome 4)
- PTK2B (protein tyrosine kinase 2 beta)
- NUDT7 (nudix hydrolase 7)
- HSPH1 (heat shock protein family H (Hsp110) member 1)
- HNF4A (hepatocyte nuclear factor 4 alpha)
- TLCD3A (TLC domain containing 3A)
- CDC42 (cell division cycle 42)
- E2F4 (E2F transcription factor 4)
- SEC61A2 (SEC61 translocon subunit alpha 2)
- RAP2A (RAP2A, member of RAS oncogene family)
- G6PC2 (glucose-6-phosphatase catalytic subunit 2)
- MELK (maternal embryonic leucine zipper kinase)
- AURKA (aurora kinase A)
- HACL2 (2-hydroxyacyl-CoA lyase 2)
- DTNA (dystrobrevin alpha)
- ITFG2 (integrin alpha FG-GAP repeat containing 2)
- CDHR1 (cadherin related family member 1)

Down-regulated or lower (30):
ADAMTS7, ALG12, ANAPC5, ARID1A, BAHCC1, CALU, CDC14B, CORO1A, CTNND1, DUSP7, ETF1, GRB10, H2BC8, IDH2, IFT74, IGFBP1, IREB2, LHFPL6, LMF2, LPCAT4, LRCH1, LRPAP1, MFSD1, MPC1, NEU2,
NFIB, PUS7L, TMEM230, VAMP3, ZNHIT6
